Organism: Homo sapiens
Source: Enrichr library RNAseq Automatic GEO Signatures Human
Set type: genes differentially expressed between conditions of a GEO RNA-seq study

Up-regulated or higher (250):
AAAS, AC079250.1, ACY1, ADAM15, APEH, ARAF, ARL2, ATG7, ATP5MC1, ATRAID, AUP1, AURKAIP1, B3GNT3, B4GALT3, BABAM2, BAD, BANF1, BOP1, BRMS1, C12orf57, C8orf33, CAPG, CCDC86, CD320, CDC20,
CDC42EP1, CDK4, CLPB, COG4, COPS7A, COQ6, CTB-102L5.4, CTD-2369P2.12, CTDNEP1, CTU2, CUEDC2, CYC1, DCTN3, DCTPP1, DDX49, DGCR6L, DHRS13, DLST, DOCK4, DRG2, DTYMK, E2F4, ECSIT, EEF1G, EEFSEC,
EIF2B2, ELAC2, ELOVL1, ENO1, ENO2, ERAL1, ERCC1, ERI3, ETV4, ETV5, EXOSC4, FAHD2A, FANCG, FARSA, FHL1, FKBP4, FNTB, FOSL1, FPGS, GADD45GIP1, GAMT, GET3, GFUS, GIT1, GJB3,
GOT2, GPAA1, GPS1, GRWD1, GSTO1, GTF3C5, HADH, HAUS4, HDHD5, HGH1, HINT2, HMBS, HMGA1, HSD17B10, HSPBP1, HTRA2, IFRD2, IGFBP4, IMPDH2, IPO4, ISCA2, KATNB1, KHK, KIAA1549L, KIFC3,
LRRC20, LSM10, LSM2, MAF1, MAPKAPK3, MCAT, MCRIP1, MCRS1, MED27, MFSD2B, MIPEP, MMS19, MPND, MPV17L2, MRPL12, MRPL2, MRPL21, MRPL23, MRPL24, MRPL28, MRPL37, MRPL38, MRPL4, MRPL52, MRPL54,
MRPL58, MRPS12, MTFP1, MYG1, NAA10, NAXE, NDUFV1, NELFE, NLE1, NOL12, NPM3, NTHL1, NTMT1, NUBP2, NUDC, NUP93, OVCA2, PAXX, PEX6, PHB2, PHC2, PI4K2A, PKN1, PLEK2, PLP2,
PMVK, PNKP, POC1A, POLDIP2, POLR1H, PQBP1, PRADC1, PRDX4, PRELID1P1, PRMT5, PRPF19, PSMC4, PSMD13, PTDSS1, PTGES2, PTPA, PYCR3, RAD23A, RANGRF, RFT1, RNASEH2A, RNF167, RP11-309L24.6, RP11-343C2.11, RP11-599B13.6,
RP11-96L14.7, RPL10, RPL15, RPL18, RPL18A, RPL35, RPL36, RPL41P2, RPL9, RPLP0, RPP25L, RPS19, RPS26, RPS29, RPS2P5, RPS3AP6, RPS5, RPS5P2, RPS6KA4, RPS6KB2, RRP7A, RRP7BP, RRP8, RRP9, RUVBL1,
S100A16, SART1, SDHA, SDHAP3, SF3B5, SHMT2, SHPK, SIRT2, SIVA1, SLC25A10, SLC25A11, SLC25A3, SLC27A4, SLC37A4, SMYD5, SNX17, SPRY4, SRM, SSNA1, STOML2, SUV39H1, TACO1, THOC6, TIMM17B, TIMM22,
TIMP1, TM4SF1, TMEM141, TOMM40L, TPI1, TRAPPC9, TRUB2, TTLL12, TUFM, TWF2, UBAC1, UBALD2, UBE2M, UPP1, UQCC3, UQCRC1, USP5, UXT, VARS1, VPS25, VPS51, WDR4, WDR74, WRAP53, YIF1A

Down-regulated or lower (250):
ABTB2, AC138969.4, AC254944.1, ACKR3, ADAM10, ADAM22, ADAM9, AGAP12P, AHSA2P, AKAP13, ALPG, ALPP, ANKIB1, ANKRD33B, ANO2, ANO6, ANXA8, ANXA8L1, AP000769.1, APBB2, ARL4C, ATP11A, ATP8B1, ATXN3, B4GALT5,
BAZ2B, BICDL1, BIRC2, BPTF, BTBD3, CALD1, CAMSAP2, CAV1, CAV2, CCDC88A, CCDC9B, CD164, CD24, CD2AP, CDC42BPA, CDH1, CDK14, CDKN2B, CDYL2, CELSR1, CHD2, CHN2, CITED2, CLIP1, CLK4,
CNTNAP1, COBL, COL12A1, CPE, CPLANE1, DAPK1, DCAF6, DIO2, DKK1, DMTF1, DMXL1, DMXL2, DNAH5, DNAJB4, DNM3, DOCK1, DSE, DYNC2I1, EIF4G3, ENPP4, EP300, EPAS1, EPC1, ERAP1, ERBB3,
ERBIN, F3, FAM110C, FAM13B, FGD6, FLRT3, FNDC3B, FRMD3, FRS2, GADD45A, GCNT4, GJA3, GLRB, GOLGA8A, GPBP1, HIVEP2, HMGCS1, HPS5, IBTK, IDI1, IL1R1, IL1RAP, IL34, INSIG1, IRF9,
ITGAV, ITSN1, JMJD1C, KAZN, KCNB1, KIF13A, KLF5, KLF6, KMT2C, KMT2E, KMT5B, LAMB1, LBH, LHFPL6, LIF, LOXL4, LRRC8D, LRRN1, LTB, LUC7L3, MALT1, MAMDC2, MAN2A1, MAP10, MAPK6,
MARCHF7, MATN2, MBNL2, MDM2, MED13L, MFAP5, MFSD6, MPHOSPH9, MSMO1, MTUS1, MYLK, NCOA3, NEDD4, NFE2L2, NFE2L3, NFYB, NINL, NNMT, OPTN, OXTR, PABPC1L, PBLD, PCF11, PDCD4, PDE8A,
PDGFC, PHLDB2, PHTF2, PIK3R3, PILRB, PLA2R1, PLCB4, PLEKHA1, PLEKHG7, PLEKHH2, PLXNC1, PPL, PPP3CA, PTBP3, PTPRJ, RAB11FIP1, RBAK, RBM24, RBM7, REV3L, RFX7, RHOQ, RIC1, RIPOR3, RND3,
RNF11, RNF125, RNF19A, RP11-1280N14.3, RP11-561B11.2, RP11-686D22.3, RUNX2, RWDD2A, SAA1, SC5D, SCARA3, SEMA3C, SEMA3E, SHTN1, SKIL, SLC2A3P1, SLC5A3, SLC9D1, SMG1, SNX14, STOX2, SUCO, SYCP2, TAX1BP1, TBC1D3K,
TENM3, TFPI, TGFB2, TIAM2, TIPARP, TNF, TNS3, TRIM37, UBE2H, UGCG, UPB1, UPF2, UTRN, VEZT, WAC, XRCC4, YTHDC1, YTHDF3, ZBTB35, ZBTB38, ZC3H7A, ZFP82, ZKSCAN8, ZMYM2, ZNF12,
ZNF137P, ZNF195, ZNF217, ZNF24, ZNF25, ZNF260, ZNF322P1, ZNF354A, ZNF37BP, ZNF430, ZNF431, ZNF468, ZNF480, ZNF493, ZNF518A, ZNF528, ZNF529, ZNF566, ZNF607, ZNF608, ZNF644, ZNF675, ZNF75A, ZNF776, ZNF84

Set: Survival Pancreatic Lacking Kras GSE71876 1
Study: GSE71876
